LJP006 HCC515 24H-GSK-1059615-10
Homo sapiens, Enrichr library LINCS L1000 Chem Pert

Set type: genes differentially expressed after treatment with a drug or compound
Resource: https://clue.io/

Up-regulated or higher (66):
- AKR1C3 (aldo-keto reductase family 1 member C3)
- ATXN1 (ataxin 1)
- BASP1 (brain abundant membrane attached signal protein 1)
- C6orf62 (chromosome 6 open reading frame 62)
- CCNG2 (cyclin G2)
- CDC14B (cell division cycle 14B)
- CDK14 (cyclin dependent kinase 14)
- CITED2 (Cbp/p300 interacting transactivator with ED-rich tail 2)
- COQ8A (coenzyme Q8A)
- CRIM1 (cysteine rich transmembrane BMP regulator 1)
- CYP1B1 (cytochrome P450 family 1 subfamily B member 1)
- DAB2 (DAB adaptor protein 2)
- DAPK1 (death associated protein kinase 1)
- DEPTOR (DEP domain containing MTOR interacting protein)
- DPP4 (dipeptidyl peptidase 4)
- EAPP (E2F associated phosphoprotein)
- EIF5A (eukaryotic translation initiation factor 5A)
- EPB41L3 (erythrocyte membrane protein band 4.1 like 3)
- EPHA3 (EPH receptor A3)
- EPM2AIP1 (EPM2A interacting protein 1)
- EVI2B (ecotropic viral integration site 2B)
- FBN1 (fibrillin 1)
- FEZ1 (fasciculation and elongation protein zeta 1)
- FHL1 (four and a half LIM domains 1)
- FOXO4 (forkhead box O4)
- GAB2 (GRB2 associated binding protein 2)
- GLS (glutaminase)
- H1-2 (H1.2 linker histone, cluster member)
- H2AC6 (H2A clustered histone 6)
- HMOX1 (heme oxygenase 1)
- HTATIP2 (HIV-1 Tat interactive protein 2)
- IGBP1 (immunoglobulin binding protein 1)
- IGF1R (insulin like growth factor 1 receptor)
- INSR (insulin receptor)
- IRAG2 (inositol 1,4,5-triphosphate receptor associated 2)
- ITGBL1 (integrin subunit beta like 1)
- KCNJ16 (potassium inwardly rectifying channel subfamily J member 16)
- KDELR3 (KDEL endoplasmic reticulum protein retention receptor 3)
- LGALS3 (galectin 3)
- LGR4 (leucine rich repeat containing G protein-coupled receptor 4)
- LYN (LYN proto-oncogene, Src family tyrosine kinase)
- MAMLD1 (mastermind like domain containing 1)
- MAOA (monoamine oxidase A)
- MARCHF8 (membrane associated ring-CH-type finger 8)
- MARCKS (myristoylated alanine rich protein kinase C substrate)
- NPTX2 (neuronal pentraxin 2)
- PDCD4 (programmed cell death 4)
- PDGFC (platelet derived growth factor C)
- POSTN (periostin)
- PPARG (peroxisome proliferator activated receptor gamma)
- PTGER4 (prostaglandin E receptor 4)
- PTPRN2 (protein tyrosine phosphatase receptor type N2)
- RBM47 (RNA binding motif protein 47)
- RNF128 (ring finger protein 128)
- SIDT2 (SID1 transmembrane family member 2)
- SLC26A2 (solute carrier family 26 member 2)
- SMPDL3A (sphingomyelin phosphodiesterase acid like 3A)
- SPINK1 (serine peptidase inhibitor Kazal type 1)
- STS (steroid sulfatase)
- SULT1C2 (sulfotransferase family 1C member 2)
- TFEC (transcription factor EC)
- TFPI (tissue factor pathway inhibitor)
- TIAM1 (TIAM Rac1 associated GEF 1)
- TMT1A (thiol methyltransferase 1A)
- TSC22D3 (TSC22 domain family member 3)
- TXNIP (thioredoxin interacting protein)

Down-regulated or lower (44):
CA12 CD44 CDC25B CDKN2A CLU COL7A1 CXCL1 DHRS7 EIF5A ENO2 FKBP14 FOSL1 GEM GGH GRB7 IGF2BP3 IGFBP3 KRT23 LAMC2 LAPTM4B LOXL2 LRIG1 LRRC17 LTF MCM4
MFHAS1 MMP7 MSX1 MYLK NETO2 PDLIM3 PFN2 PLK1 RFC2 RGS2 SDC1 SLC5A6 SLPI SOX11 TFAP2B TMEM158 TMEM45A TPBG TPM2
